CPC006 NCIH596 6H-hdac6 inhibitor isox-10.0
Homo sapiens, Enrichr library LINCS L1000 Chem Pert

Set type: genes differentially expressed after treatment with a drug or compound
Resource: https://clue.io/

Up-regulated or higher (93):
- AAK1 (AP2 associated kinase 1)
- ACKR4 (atypical chemokine receptor 4)
- ADAM10 (ADAM metallopeptidase domain 10)
- AKR1C2 (aldo-keto reductase family 1 member C2)
- AOX1 (aldehyde oxidase 1)
- ARHGAP11A (Rho GTPase activating protein 11A)
- ARSD (arylsulfatase D)
- AVP (arginine vasopressin)
- BAIAP2 (BAR/IMD domain containing adaptor protein 2)
- BAX (BCL2 associated X, apoptosis regulator)
- BEX4 (brain expressed X-linked 4)
- BIRC2 (baculoviral IAP repeat containing 2)
- BMP15 (bone morphogenetic protein 15)
- BNIP3 (BCL2 interacting protein 3)
- C1QA (complement C1q A chain)
- C1QB (complement C1q B chain)
- CACNA1D (calcium voltage-gated channel subunit alpha1 D)
- CARMIL1 (capping protein regulator and myosin 1 linker 1)
- CCNA1 (cyclin A1)
- CCNA2 (cyclin A2)
- CCR1 (C-C motif chemokine receptor 1)
- CCT8L2 (chaperonin containing TCP1 subunit 8 like 2)
- CCZ1 (CCZ1 vacuolar protein trafficking and biogenesis associated)
- CD3E (CD3 epsilon subunit of T-cell receptor complex)
- CD40 (CD40 molecule)
- CD80 (CD80 molecule)
- CDKN2A (cyclin dependent kinase inhibitor 2A)
- CLEC16A (C-type lectin domain containing 16A)
- CLEC4A (C-type lectin domain family 4 member A)
- COPS7B (COP9 signalosome subunit 7B)
- COPS8 (COP9 signalosome subunit 8)
- COPZ2 (coat protein complex I subunit zeta 2)
- CPOX (coproporphyrinogen oxidase)
- CYP2E1 (cytochrome P450 family 2 subfamily E member 1)
- CYP2J2 (cytochrome P450 family 2 subfamily J member 2)
- DDX52 (DExD-box helicase 52)
- DHRS12 (dehydrogenase/reductase 12)
- DICER1 (dicer 1, ribonuclease III)
- DIMT1 (DIM1 rRNA methyltransferase and ribosome maturation factor)
- DNASE1L3 (deoxyribonuclease 1L3)
- DNMT3L (DNA methyltransferase 3 like)
- DNTTIP2 (deoxynucleotidyltransferase terminal interacting protein 2)
- DR1 (down-regulator of transcription 1)
- DST (dystonin)
- DTNA (dystrobrevin alpha)
- EGFR (epidermal growth factor receptor)
- ELK1 (ETS transcription factor ELK1)
- ELP4 (elongator acetyltransferase complex subunit 4)
- EPS8L1 (EPS8 signaling adaptor L1)
- FBXO42 (F-box protein 42)
- FRS2 (fibroblast growth factor receptor substrate 2)
- FZD2 (frizzled class receptor 2)
- GABBR1 (gamma-aminobutyric acid type B receptor subunit 1)
- GHR (growth hormone receptor)
- GNAI3 (G protein subunit alpha i3)
- GOLGA1 (golgin A1)
- GRK6 (G protein-coupled receptor kinase 6)
- GTF2H3 (general transcription factor IIH subunit 3)
- HAVCR1 (hepatitis A virus cellular receptor 1)
- HDGFL3 (HDGF like 3)
- HERC6 (HECT and RLD domain containing E3 ubiquitin protein ligase family member 6)
- HEY1 (hes related family bHLH transcription factor with YRPW motif 1)
- HIGD1B (HIG1 hypoxia inducible domain family member 1B)
- HMGA2 (high mobility group AT-hook 2)
- HTR5A (5-hydroxytryptamine receptor 5A)
- IKBKE (inhibitor of nuclear factor kappa B kinase subunit epsilon)
- LIMCH1 (LIM and calponin homology domains 1)
- LINC03124 (long independently transcribed non-coding RNA 3124)
- MAP3K4 (mitogen-activated protein kinase kinase kinase 4)
- MKNK1 (MAPK interacting serine/threonine kinase 1)
- NEU2 (neuraminidase 2)
- NFIB (nuclear factor I B)
- NPHS2 (NPHS2 stomatin family member, podocin)
- NR2F6 (nuclear receptor subfamily 2 group F member 6)
- NRF1 (nuclear respiratory factor 1)
- PATJ (PATJ crumbs cell polarity complex component)
- PNLIPRP2 (pancreatic lipase related protein 2 (gene/pseudogene))
- POU3F2 (POU class 3 homeobox 2)
- PROS1 (protein S)
- PVALB (parvalbumin)
- RASA1 (RAS p21 protein activator 1)
- RETREG2 (reticulophagy regulator family member 2)
- STUM (stum, mechanosensory transduction mediator homolog)
- STX1A (syntaxin 1A)
- TAF4 (TATA-box binding protein associated factor 4)
- TDRD3 (tudor domain containing 3)
- TEDC2 (tubulin epsilon and delta complex 2)
- TGFB2 (transforming growth factor beta 2)
- TMEM223 (transmembrane protein 223)
- WASHC3 (WASH complex subunit 3)
- ZNF10 (zinc finger protein 10)
- ZNF512B (zinc finger protein 512B)
- ZNF586 (zinc finger protein 586)

Down-regulated or lower (101):
ABCG1, ACTR2, ACVR1, ADAM11, AGER, AIMP2, AKR1C1, ANKRD12, ANXA2P1, APBB2, APOB, ARHGAP25, ARHGEF3, ARID4B, ARID5B, ATG9A, ATP2B4, AVPR1A, B3GALT1, BBS4, BCL10, BHLHE40, BIRC3, BNC2, BRCA2,
BTG3, CACNG2, CAPZA2, CASP1, CBS, CCHCR1, CCL5, CCN1, CCNF, CD81, CDHR1, CDK5RAP3, CDV3, CGGBP1, CLDN7, CLN3, COLGALT2, COMT, CRYGC, CSPG5, CTNND1, CYFIP2, DDX3X, DENR, DMAC2L,
DNAI2, DNAJC4, DNASE2, DOCK6, DPH5, DPYD, DPYSL4, EHMT1, EIF4A1, EP300, ERAP1, ERLIN1, FAM131B, FGA, FPGS, FPGT, GABRR2, GAPDH, H3C8, HHEX, HLA-DRA, HLF, HLTF, IFNA2, IL4R,
JMJD6, KDSR, KHDC4, LYRM1, MAPKAPK2, METRN, MTDH, NUS1P3, NUSAP1, OPLAH, PRKCI, PRR15L, RAB27A, RECK, RFX5, RNMT, RNPS1, RPN1, RRN3, SH3BP5, SNU13, TMEM109, TMEM258, TSPAN3, USP14,
VPS72
